TTPAL
Homo sapiens, CM4AI KOLF21J CRISPRi Gene Perturbation Atlas, Harmonizome

Up-regulated genes (223):
ABCA4, ACOT6, ADGRA1, ADGRB3, ADGRE1, ADRA1B, AGR2, ANAPC7, ANXA1, APOA2, AR, ARMH2, ARSH, ASAH2, ASB4, ATMIN, ATP1A3, B3GNT8, BAHCC1, BCL6, BCO1, BEST3, BRDT, C11orf16, C1orf185,
C2orf66, C2orf80, C9orf57, CA9, CACNA2D4, CBLN3, CCDC70, CCDC82, CCL17, CCNB3, CD3E, CD5L, CDH10, CDH17, CEBPE, CELF3, CEP55, CFAP107, CFAP184, CIMIP2B, CLDN5, CLEC4F, CNIH4, COL15A1, COL6A5,
CORO1B, COXFA4L3, CRYBB2, CSF1R, CST7, CYP3A4, DACH2, DAND5, DBH, DEFB109B, DIO3, DIRAS3, DMRTC1B, DSG3, DUSP29, ECSCR, EIF6, EZR, F2RL3, F7, FANCG, FBXO40, FDPS, FGF16, FGF21,
FMO2, FOLH1, FSHR, GAL3ST2, GJA3, GLB1L2, GNRHR, GPR135, GPR142, GPR75, GREP1, GTSF1, H4C14, HACD4, HIC1, HIP1, HMGB4, HMGN1, HNF1A, HNF4A, HUS1B, IL26, IL5RA, ITGAL, ITIH2,
KCNK9, KIF2B, KLHL1, KLHL33, LAGE3, LENG8, LGALS2, LOC124902436, LST1, LVRN, MAGEA2, MAP3K7CL, MAP9, MC5R, MCEMP1, MCHR2, METAP1D, MINDY4B, MIP, MMP13, MOSPD1, MR1, MRAS, MTHFR, MTNAP1,
MUC1, MUC20, MUC5B, MUCL3, MYH1, MYPN, NADK, NANOS2, NANOS3, NCKAP5L, NEUROG1, NRARP, NRROS, NUTM2D, OIT3, OR52A5, OTOA, PADI1, PARP3, PAX6, PBX1, PCDHB1, PCDHGA7, PGA5, PHF13,
PITX2, PITX3, PJVK, PKDREJ, PLA2G4E, PNMA6F, PRSS36, PRSS54, PTPN22, PUF60, PWWP3A, RBM43, REPS1, RPRML, RRAD, RYR3, S1PR4, SAA4, SAMD7, SDSL, SH2D7, SH3D19, SIL1, SIX2, SIX6,
SLAMF9, SLC10A6, SLC25A34, SLC2A5, SLC30A5, SLC38A8, SLC46A3, SLC6A20, SMAD5, SMIM34, SMIM7, SOX12, SPDEF, SPI1, SPOCK2, SRGAP2B, SULT1A4, SULT4A1, TAL2, TAS1R1, TAS2R13, TBC1D3L, TCF21, TDRD9, TECPR2,
THPO, TLCD5, TLR6, TMEM14C, TMEM156, TNNT3, TRAM2, TSPYL6, TTLL6, TXN, UGT8, UNC93A, UTS2, VILL, WNT10A, WNT4, XCL1, ZAR1L, ZC2HC1B, ZKSCAN2, ZNF132, ZNF679, ZNF705A
